Organism: Homo sapiens
Source: Enrichr library L1000 Kinase and GPCR Perturbations
Set type: genes differentially expressed after knockdown, knockout, mutation or overexpression of the named gene
Resource: https://clue.io/

Up-regulated or higher (300):
ABL1, ACE, ACTA2, ACVRL1, ADAM3A, ADAMTS1, ADO, ADPRH, AGGF1, AKAP5, ALAS1, ALCAM, ALDOAP2, ANGPTL4, ANP32A-IT1, AP4E1, APBB2, APEX1, APP, AQP7, ARHGEF38, ASH1L, ATP2B3, ATRNL1, AVPR1A,
AVPR2, B3GALT1, B3GALT2, B3GALT5, B9D1, BET1L, BLNK, BPNT1, BRMS1, BTBD7, BTF3P11, BTRC, CABP1, CABP2, CALY, CASP2, CCAR2, CD180, CDCA8, CDH9, CDHR2, CDK17, CEACAM6, CHRNB4, CMKLR2,
COMMD8, CPA2, CPLANE2, CST5, CTBP2, CYP2U1, CYRIB, DAB1, DAGLA, DELEC1, DGKB, DIAPH2-AS1, DLEU1, DLGAP2, DNALI1, DNM2, DOC2B, DRC11, DSCR4, DTX3, ECM1, ELAC1, EMP3, ENTPD7, ENTREP2,
EPB41L5, EPHA3, EPS8L3, FAM135A, FANCL, FBP1, FBXO46, FBXW10B, FBXW12, FCGR1A, FETUB, FGFR2, FHL5, FICD, FLJ11292, FLJ13224, FLJ20712, FLJ42627, FNDC3A, FOXE3, FOXF2, FOXI1, FOXJ3, FRMD4B, FTL,
FZD8, GABRA4, GAD2, GBX1, GDF11, GDNF, GJB3, GLRA1, GNPAT, GPR137, GPR3, GRIN2B, GRINA, GRM5, GRM7, GSTA3, H2AC14, H2BC14, H3C12, HCN4, HCRTR2, HECW1, HEXA-AS1, HOXA5, HRC,
HSF1, HTR4, ICAM5, IFNA14, IFNA6, IFNGR2, IFT54, IL15RA, IMP4, IMPG1, IMPG2, INHBE, IRF5, ITIH2, KCNA1, KCNJ4, KCNQ3, KIAA1654, KIR2DL1, KIR2DL3, KIR2DL4, KLHL1, KLHL18, KLRA1P, KRT32,
KSR1, LHCGR, LINC00652, LMAN1L, LOC100130354, LOC100287387, LOC155060, LOC57399, LOC79999, LPAL2, LRRC31, LTN1, MAGEB3, MAGEB4, MAGEL2, MAP2K5, MAPK9, MARF1, MBTD1, MED18, MIR622, MON2, MYCNOS, MYO9B, MYOZ3,
NAALAD2, NAG18, NAT8B, NCDN, NEURL1, NIPAL2, NR5A1, NRIP2, OR2C1, OR2H2, OR2J3, OR7C1, OR7E19P, P2RY4, PAWR, PCDH11X, PCDHA6, PCDHGA1, PCDHGB6, PDCD4, PDE12, PHAF1, PICK1, PIK3CD, PLA2R1,
PLCH1, PLEKHG6, PLSCR2, POLR1E, POU4F3, PPARA, PPP4R4, PRDM10, PRDM12, PRDM9, PRG3, PRKCQ, PRR15L, PSORS1C1, RAB40A, RAB40AL, RAB9BP1, RAD21L1, RALGPS1, RAP2A, RAPGEF1, RBKS, RFPL3, RFX2, ROGDI,
RTCA, S1PR5, SAYSD1, SCAMP5, SCN11A, SCRN3, SCUBE3, SEC14L5, SERTAD3, SETDB1, SIGLEC9, SLC35A1, SLC6A5, SLC75A1, SLC7A10, SLC9A3, SMG7-AS1, SNX13, SOS2, SOX12, SPACA1, SPAG11A, SPAG8, SPATA31F2P, SPOCK3,
SSR4, STAG3L4, STK17A, STK25, SUGP1, SWAP70, SYNJ1, TAF15, TAS2R7, TAS2R8, TBC1D8B, TCEAL2, TDRD12, TEAD4, TEP1, TESK1, TEX15, TMEM144, TMEM158, TOX4, TRIM10, TRIM13, TRIM2, TRIM31, TRIM46,
TRIM48, TTC22, TTTY2, TUT4, UBE2J1, USP10, USP49, VAMP1, VHL, WDR25, WNT1, ZBTB17, ZBTB7C, ZC3H7B, ZFYVE16, ZIC4, ZMYM6, ZNF197, ZNF355P, ZNF44, ZNF471, ZNF611, ZNF79, ZNF816, ZXDB

Down-regulated or lower (300):
AAK1, ABCE1, ACAD10, ACSBG1, ADAM22, ADAM30, ADCK2, ADH1B, AFAP1, AGER, ALK, ANGEL2, ANKHD1, ANKRD7, AOAH, AP3S2, AP5S1, ARAF, ARFRP1, ARHGAP28, ARIH2, ARL4D, ARMCX4, ARPIN, ART4,
ASIC1, ASXL1, ATF7IP2, ATP12A, B4GALT4, BCL2A1, BMI1, BTBD3, C1orf159, C6orf47, CCDC7, CCDC9, CCNB1, CCP110, CD160, CD300C, CD40LG, CDC14B, CDC45, CDK10, CDKN2D, CDSN, CENPO, CEP192, CEP85,
CNOT9, CNPY2, COMMD4, CS, CSPG4, CST8, CUL3, CYB561, CYLC2, CYREN, CYTH3, DBR1, DDX18, DKKL1, DLG4, DLL3, DNAJB12, DNAJC11, DNTTIP2, DRICH1, ECD, EFCAB14, EIF1, ELAVL2, FANCC,
FARP2, FASLG, FBRS, FBXO7, FKBP6, FNBP4, FOXL1, GCH1, GEMIN4, GFRA2, GFRA3, GNAT3, GNPDA1, GPATCH1, GPR45, GPR50, GPX2, GPX3, GREB1L, GRM1, GRSF1, GSTT4, GTF3C3, H1-10, H4C4,
HACD3, HMGB3P1, HMGXB3, HNRNPH3, HNRNPR, HOXC10, HPCAL4, HS3ST3B1, HSDL2, HSPA8, IDI2-AS1, IFT88, IL12A, INSL6, IRS4, ITGB3, KDSR, KEL, KIF2C, KIR3DX1, KLK15, KRIT1, KRT85, KYAT1, LAG3,
LAMP2, LARP6, LBR, LHX5, LMTK2, LRP4, LRRC41, LYN, MAGEA10, MAGEC2, MAK16, MAPK6, MCAM, MCM3, METTL2B, MFAP3, MFN1, MKS1, MLL4, MMP17, MRPS28, MTHFD1, MTNR1B, MYD88, MYOG,
NAPA, NCAPH2, NEFM, NOL4, NOP14, NOP16, NPY4R, NRF1, NUP85, OCRL, OPA1, OR3A3, OR7E24, OSGIN2, OXA1L, PAICS, PAK1, PAK6, PARP2, PAX3, PBRM1, PCYT1A, PGM3, PHF8, PHGDH,
PIAS1, PIAS2, PIDD1, PIGO, PIK3C3, PIP4K2B, PLA2G3, PLA2G6, PLAC4, PLCB2, PLCG1, PLK1, PLK4, PLOD1, POLR1G, POLR2I, POLR2K, POU2F2, POU6F1, PPP1R8, PPP2R3C, PPP6R1, PRAME, PRDM16, PRM2,
PRORP, PROS1, PRR16, PSMA7, PSMD9, PSORS1C2, PTCD1, PTH1R, PUF60, RAB2A, RAD54B, RASSF1, RBM14, RBM26, RCAN3, RFC3, RGS10, RHEB, RHO, RMC1, RNF10, RNF126P1, RNF8, RPA1, RPA2,
RPA3, RPIA, RPL17, RPLP0, RPS27, RRP1B, RRS1, RSAD1, RXRB, SCGB1D1, SELP, SERPINA3, SETD2, SH2B1, SIGMAR1, SIRPB1, SLC25A17, SLC35F2, SLC41A3, SMARCA4, SMG6, SNCB, SNRPD1, SNRPD3, SNX17,
SPAST, SPTAN1, SREBF2, SRSF2, SSB, SSNA1, SSTR1, ST8SIA2, SUV39H1, TCP10L3, TFAP4, THOC1, TIMELESS, TIMM8A, TIMM9, TMEM151B, TMEM80, TNS2, TOP3A, TP53BP2, TPCN1, TPRKB, TRA2B, TRAPPC14, TRAV8-3,
TRPM1, TRRAP, TSPY1, TYRO3, TYW1, UBOX5, UBR7, UQCRC1, USP12, UTP20, VEGFD, VPS11, VPS28, XRCC1, YBX2, ZBTB24, ZBTB48, ZCWPW1, ZMYND11, ZNF142, ZNF236, ZNF266, ZNF324B, ZNF783, ZSCAN5A

Gene list: P2RX4 knockdown 96h PC3
